Gene set: CPC019 HA1E 6H-BRD-K57200229-10.0
Species: Homo sapiens
Database: Enrichr library LINCS L1000 Chem Pert
Set type: genes differentially expressed after treatment with a drug or compound
Resource: https://clue.io/

Up-regulated or higher (31):
- ADAMTS13 (ADAM metallopeptidase with thrombospondin type 1 motif 13)
- ADCY2 (adenylate cyclase 2)
- ADK (adenosine kinase)
- BMP7 (bone morphogenetic protein 7)
- C2orf68 (chromosome 2 open reading frame 68)
- CCHCR1 (coiled-coil alpha-helical rod protein 1)
- CD7 (CD7 molecule)
- CDK19 (cyclin dependent kinase 19)
- CELA2B (chymotrypsin like elastase 2B)
- CIB2 (calcium and integrin binding family member 2)
- CLPP (caseinolytic mitochondrial matrix peptidase proteolytic subunit)
- CSNK1A1 (casein kinase 1 alpha 1)
- CSNK2A1 (casein kinase 2 alpha 1)
- DOCK6 (dedicator of cytokinesis 6)
- ECD (ecdysoneless cell cycle regulator)
- EHD2 (EH domain containing 2)
- FPGS (folylpolyglutamate synthase)
- GH1 (growth hormone 1)
- GLP2R (glucagon like peptide 2 receptor)
- GPD2 (glycerol-3-phosphate dehydrogenase 2)
- HEXA (hexosaminidase subunit alpha)
- HTR2C (5-hydroxytryptamine receptor 2C)
- HTRA1 (HtrA serine peptidase 1)
- INPP4A (inositol polyphosphate-4-phosphatase type I A)
- ITFG2 (integrin alpha FG-GAP repeat containing 2)
- MAOB (monoamine oxidase B)
- PGM1 (phosphoglucomutase 1)
- PLCB3 (phospholipase C beta 3)
- RAB31 (RAB31, member RAS oncogene family)
- UBE3C (ubiquitin protein ligase E3C)
- WDR26 (WD repeat domain 26)

Down-regulated or lower (26):
- BAD (BCL2 associated agonist of cell death)
- IDUA (alpha-L-iduronidase)
- INO80B (INO80 complex subunit B)
- MSX1 (msh homeobox 1)
- APOOL (apolipoprotein O like)
- ZNF821 (zinc finger protein 821)
- KNG1 (kininogen 1)
- CAPG (capping actin protein, gelsolin like)
- RRP1B (ribosomal RNA processing 1B)
- YRDC (yrdC N6-threonylcarbamoyltransferase domain containing)
- FKBP1A (FKBP prolyl isomerase 1A)
- ALDH18A1 (aldehyde dehydrogenase 18 family member A1)
- KERA (keratocan)
- BAIAP3 (BAI1 associated protein 3)
- ANKRA2 (ankyrin repeat family A member 2)
- HMGA2 (high mobility group AT-hook 2)
- PREPL (prolyl endopeptidase like)
- ATP6V0A1 (ATPase H+ transporting V0 subunit a1)
- CDKN1A (cyclin dependent kinase inhibitor 1A)
- CUL4B (cullin 4B)
- CFAP68 (cilia and flagella associated protein 68)
- HTR5A (5-hydroxytryptamine receptor 5A)
- PSMC6 (proteasome 26S subunit, ATPase 6)
- BEX4 (brain expressed X-linked 4)
- GRK6 (G protein-coupled receptor kinase 6)
- ENDOU (endonuclease, poly(U) specific)
